Gene set: CRCGN009_HEPG2_24H:P13
Species: Homo sapiens
Database: Harmonizome dataset Carcinogenome Chemical Perturbation Carcinogenicity Signatures
Description: spironolactone 20.64 um perturbation at 24 h in HEPG2 (Carcinogenome)
Set type: small molecule perturbation
Association: gene-small molecule perturbation associations by differential expression of gene following small molecule perturbation
Measurement: gene expression by L1000 assay

Increased expression (44):
- H2BC12 (H2B clustered histone 12)
- LCN2 (lipocalin 2)
- MAP7 (microtubule associated protein 7)
- CCDC92 (coiled-coil domain containing 92)
- MYLK (myosin light chain kinase)
- BACE2 (beta-secretase 2)
- UBQLN2 (ubiquilin 2)
- AMDHD2 (amidohydrolase domain containing 2)
- DYNLT3 (dynein light chain Tctex-type 3)
- TMEM50A (transmembrane protein 50A)
- STIMATE (STIM activating enhancer)
- NUDT9 (nudix hydrolase 9)
- PNKP (polynucleotide kinase 3'-phosphatase)
- CARMIL1 (capping protein regulator and myosin 1 linker 1)
- ASCC3 (activating signal cointegrator 1 complex subunit 3)
- HLA-DMA (major histocompatibility complex, class II, DM alpha)
- EPHB2 (EPH receptor B2)
- ANKRD10 (ankyrin repeat domain 10)
- DIPK1A (divergent protein kinase domain 1A)
- LPAR2 (lysophosphatidic acid receptor 2)
- HSPA1A (heat shock protein family A (Hsp70) member 1A)
- ABHD6 (abhydrolase domain containing 6, acylglycerol lipase)
- TATDN2 (TatD DNase domain containing 2)
- KIF1B (kinesin family member 1B)
- MICALL1 (MICAL like 1)
- UGDH (UDP-glucose 6-dehydrogenase)
- HSD17B11 (hydroxysteroid 17-beta dehydrogenase 11)
- INPP1 (inositol polyphosphate-1-phosphatase)
- MNAT1 (MNAT1 component of CDK activating kinase)
- TULP4 (TUB like protein 4)
- RPA3 (replication protein A3)
- CHN1 (chimerin 1)
- BIRC2 (baculoviral IAP repeat containing 2)
- H2BC9 (H2B clustered histone 9)
- TIMP2 (TIMP metallopeptidase inhibitor 2)
- CLPB (ClpB family mitochondrial disaggregase)
- SKIC2 (SKI2 subunit of superkiller complex)
- SLC35A3 (solute carrier family 35 member A3)
- CAMKMT (calmodulin-lysine N-methyltransferase)
- TP53 (tumor protein p53)
- RPIA (ribose 5-phosphate isomerase A)
- SFTPB (surfactant protein B)
- WASF3 (WASP family member 3)
- ANO10 (anoctamin 10)

Decreased expression (52):
HERPUD1 LDHD SLC7A5 GNAS PEG10 TLR4 PCCB FIS1 TSPAN4 ZNF586 FGFR4 FASTKD5 IARS2 PPP2R5E HACD3 CRELD2 HYOU1 IER3 MAP4K4 NISCH MAPK13 IDH1 PSMB10 ABCF3 HMGCS1
BNIP3 PCNA POLE2 PLA2G15 CDK7 CASP7 MYBL2 PRELID3B GNG11 PACSIN3 CCNB1 TAF4B STAMBP PDE1A ADAMTSL3 SQOR EGF UBE2W ARMCX1 TFPI2 ST6GALNAC2 RERGL ITGB1BP1 EXT1 ZFY
PCK2 FBXL12
